Organism: Rattus norvegicus
Source: Enrichr library TG GATES 2020
Set type: genes differentially expressed in rat or human cells and tissues after a compound
Resource: https://toxico.nibiohn.go.jp/english/

Genes (551):
Impact, Foxk2, Chka, Slc28a2, Trmt1l, Plekhf1, Cdc50b, Ppfibp2, Plau, Pdk4, Dusp6, Zfp703, Zfp207, Lin7a, Zfp788, Abhd13, Coa7, Trmt6, GM13377, Abcb1a, Pld1, Lrrc8c, Zfp622, Zfp800, Rnd3,
Casp8, LOC102550246, Slc16a6, Baiap2l1, Ammecr1l, Traf6, Tpst2, Spsb1, Ppargc1b, Ddx20, Epc2, C1h6orf120, Fbxo34, Mafb, Zfc3h1, Thbd, Sfpq, Rell1, Il10, Nfe2l2, Rad17, Ppp2r5e, MTERF1A, Hectd2, Adora2b,
Crb3, Higd1a, Eola1, Ypel2, Gpr146, Cct8, Foxp1, Stom, Rtn4, Arrdc4, Zfp592, Dnal1, Inhba, Rapgef4, Adap2, Pex11a, Ppara, Slc25a32, Ripk4, Ak4, Tbc1d14, Taf4b, Gadd45b, Tmem86a, Nfkbia,
Rbm39, Tceal1, Zfp36l1, Sdad1, Rnf138, Hes1, Hsph1, Nudt4, Lrrn4, Ccn2, C11h21orf91, Insig1, Smc2, Fkbp5, Immp1l, Prdm10, Tgfb3, Pvr, Klf10, Zfp639, Bcl6b, Slc34a2, LOC100909928, Tmem252, Lyst,
Fam89a, Ppp1r15a, Rbm34, Pcf11, Tent5a, Sox17, Rnmt, Nfrkb, Zfand2a, Ift25, Tlr4, Pptc7, Riox1, Retreg1, Samd4b, GM20498, Cdk2ap2, Trib1, Nr1i2, Tardbp, Chd7, Utp25, Abhd10, Snap23, Marveld1,
Bcl6, Clec7a, Gemin4, Rnf181, Rnf19a, Cep152, Odc1, Pabpc1l2a, Card10, Ccser2, Arl4a, Zdhhc23, Adamts1, Sds, Rchy1, Tra2a, Hnrnpd, ALDR5, Por, Kcnj8, Ell2, Anks4b, Plscr1, Coa4, Azin1,
Ppan, Zfp874b, LOC102546572, Fam204a, Mtmr10, Dapk1, Rassf3, Dcaf7, Wdr43, Mid1ip1, Helb, Gadd45a, Stk17b, Gpsm2, Rb1, Zfyve1, Apex1, Ddx17, Cdkl5, Gar1, Lmo7, Dcaf13, Snrnp27, Btg3, ZFP750,
Snrpa1, Luc7l3, Gja4, Wsb1, Ubash3b, Mrps31, Gipc3, Ppp1r3b, Onecut1, Pold3, Efna1, Slc20a1, Hspa13, Tsku, Timp3, Gpcpd1, Slc19a2, Ppp2ca, Lamc1, C1h11orf24, Sppl3, Lifr, Yeats4, Znrf1, Mpeg1,
Ndel1, Gsap, Me1, Slc25a48, LOC102554026, Nfil3, Ercc8, Cdc23, LOC102555928, Slc10a2, Trim24, LOC100911506, Birc2, Fem1a, Gpatch4, Svil, LOC100912093, Pkdcc, Bmp2k, Id4, Tfap4, Gpbp1, Myorg, Chmp1b, Pfkfb3,
S100pbp, Noct, Cpt2, Rcn2, H1f0, Trmt61a, Ccna2, Edc3, Tppp, LOC100910424, Rnf144b, Osgin1, Asl, Gadd45g, Hivep1, Dnaaf10, Stambpl1, Mphosph8, C5h8orf34, Rarb, Zfp68, Foxa2, Ogfrl1, Lmcd1, Slbp,
Edem1, Tsr1, Mapk6, Tsc22d2, Mavs, Prps2, Ppargc1a, Arhgap35, Zfp467, Nol8, Riok2, Cks1b, RBM12B1, Usp2, Cldn14, Dtx4, Slc38a2, S1pr1, Rnpc3, Polr1f, Hnrnpa1, Mapkapk2, Senp7, Eif2b3, Smad5,
Mllt10, Klf6, Coq10b, Pik3ap1, Pdcl1-ps1, Fahd1, Srsf5, Map3k20, Ubxn8, Smim14, Cdc25b, Plekhg3, Nat8f4, Srsf2, C1h19orf12, Aass, Irgm2, Prkd3, C1h19orf48, Foxo1, Crebzf, Slc38a3, Slc25a15, Spring1, Snrpb2,
Pawr, Rhob, Upf2, Rbpj, Zbed3, Gjd3, Snrnp48, Zfp281, Slc22a8, Foxn3, Arl11, Hnrnpdl, Itga1, AMD2, Pprc1, Hhex, Kank2, Cebpb, Itgb3bp, C13h1orf115, Lrrc28, LOC102554796, Thoc5, Osgin2, LOC100912151,
Rbm5, Pdp2, Slc2a1, Obp3, Gpt2, Nufip2, P2rx7, Tifab, Tmem161b, ZNF638, Rab33b, Klhl25, Acad10, N4bp2l1, Csrnp1, Fem1b, Cyp26b1, Meis1, Rbpms, Als2cl, Thnsl1, Lrrfip1, Clec4a2, Numb, Kank1,
Irf2bp2, C15h14orf93, Tbc1d2, Brd10, Klf15, Palm2akap2, Tcf7l2, Fem1c, Ttc9c, Kmt2e, Klf9, LOC100912041, Slc1a4, Paxip1, Wasl, Pla2g12a, Lgals3, Igip, Onecut2, Got1, Nfyb, Arfrp1, Srsf4, Kif21a, Rab30,
Tp53inp1, Ccdc117, Ctdsp2, Xiap, Ms4a2, Rora, Rgs2, Cirbp, Mbnl3, Nfkbiz, Herpud1, Fam20c, Pcsk9, LOC100912031, Procr, Helz2, Nfe2, Acvr1, Ctps1, Rbm47, Aplp2, Lyz2, LOC102549203, LOC100911719, Soat1,
Rtp3, Nt5c3b, Klf13, Cd83, Sys1, Ddx5, Khnyn, Cinp, Klf4, Ankrd44, Slc41a3, Tat, Zdhhc2, Map2k6, LOC102555400, Tef, Ube2g2, Ctdp1, Pxmp4, Mplkip, Arrdc3, Ndufaf4, Eppk1, Khdc4, Exo5,
Fbxl17l1, Rapgef5, Rcbtb1, Bfar, C9h2orf69, Sgms1, Tbx3, Zkscan1, Papola, Chic2, Mtss1, Ppm1k, Cyfip2, Dnmbp, Ddx21, Tor3a, Fgl2, Rprd1a, Ubr4, Flii, Ankrd33b, Cyp26a1, Senp2, Klf3, Cxadr,
Lysmd3, Sprtn, Ppcs, Plxna2, LOC102547700, Fbxo30, Zng1a, Tent4a, Stau2, Net1, Fastkd5, Ttpal, LOC100912167, Ccnyl1, Atp1b1, Cers6, Slc25a25, Dedd, Axin2, Rnf144a, Prkag2, R3hdm2, Tnfaip8l3, LOC102546432, Slc25a14,
Snrpd1, Hao2, Btg2, Pnrc1, Cask, Rbm15, Ntmt1, Ablim3, Cd86, Zfp385b, Sult1c2a, Ifrd1, Gck, Tp53rkb, Ankrd24, Id1, Sdc4, Grem2, Pggt1b, Alas1, Slc25a29, Irs2, Mfsd2a, Gne, Il6r,
Lpin1, Csnk1d, Polg2, Ints6, Mphosph10, Cebpd, Stard13, Chordc1, Zfp612, Unc5cl, Mafk, Zfp213, Jun, Stk24, Mup4l1, Crppa, Acer2, Lpar6, Acyp1, Sesn2, Hmox1, Tmem176a, Tmem135, LOC500013, Pim3,
Hace1, Rasgef1b, Rgs3, Snrpa, Chlsn, Sgk1, Pak1ip1, Baz1b, C1h9orf40, Gucy1b1, Swt1, Wdr3, Xbp1, Klf11, Palmd, Fdft1, Cep170, Tnfrsf12a, Ccng1, Cdkn1a, Rsrp1, Pmepa1, Cdc37l1, RGD1559600, Lysmd2,
Vps13c

Gene list: 3hr phenacetin
